# BRD-K64642496_-666_U937_6.0_h_40.0_um

Organism: Homo sapiens
Source: Harmonizome dataset LINCS L1000 CMAP Signatures of Differentially Expressed Genes for Small Molecules
Set type: small molecule perturbation
Association: gene-small molecule associations by differential expression of gene following small molecule perturbation
Measurement: gene expression by L1000 assay

Increased expression (76):
- 1060P11.3
- AMDHD2 (amidohydrolase domain containing 2)
- ANK2 (ankyrin 2)
- ASNS (asparagine synthetase (glutamine-hydrolyzing))
- ATF3 (activating transcription factor 3)
- CBS (cystathionine beta-synthase)
- CGRRF1 (cell growth regulator with ring finger domain 1)
- CHI3L1 (chitinase 3 like 1)
- CKM (creatine kinase, M-type)
- CLDN10 (claudin 10)
- CPE (carboxypeptidase E)
- CRABP2 (cellular retinoic acid binding protein 2)
- CRYAB (crystallin alpha B)
- DAPK1 (death associated protein kinase 1)
- DDIT3 (DNA damage inducible transcript 3)
- DDIT4 (DNA damage inducible transcript 4)
- EEF1A2 (eukaryotic translation elongation factor 1 alpha 2)
- EVI2A (ecotropic viral integration site 2A)
- FXYD1 (FXYD domain containing ion transport regulator 1)
- GPR37 (G protein-coupled receptor 37)
- GREM1 (gremlin 1, DAN family BMP antagonist)
- GUSB (glucuronidase beta)
- H1-2 (H1.2 linker histone, cluster member)
- H2AC6 (H2A clustered histone 6)
- H2AC8 (H2A clustered histone 8)
- H2BC10 (H2B clustered histone 10)
- H2BC12 (H2B clustered histone 12)
- H2BC12L (H2B clustered histone 12 like)
- H2BC21 (H2B clustered histone 21)
- H2BC4 (H2B clustered histone 4)
- H2BC5 (H2B clustered histone 5)
- H2BC6 (H2B clustered histone 6)
- H2BC7 (H2B clustered histone 7)
- H2BC8 (H2B clustered histone 8)
- H2BC9 (H2B clustered histone 9)
- H3C10 (H3 clustered histone 10)
- H4C8 (H4 clustered histone 8)
- HERC5 (HECT and RLD domain containing E3 ubiquitin protein ligase 5)
- HERC6 (HECT and RLD domain containing E3 ubiquitin protein ligase family member 6)
- IDO1 (indoleamine 2,3-dioxygenase 1)
- IFIT1 (interferon induced protein with tetratricopeptide repeats 1)
- IFIT3 (interferon induced protein with tetratricopeptide repeats 3)
- IFITM1 (interferon induced transmembrane protein 1)
- ISG15 (ISG15 ubiquitin like modifier)
- KLHDC2 (kelch domain containing 2)
- KLHL24 (kelch like family member 24)
- KLHL41 (kelch like family member 41)
- KRT19 (keratin 19)
- LGALS1 (galectin 1)
- LY6E (lymphocyte antigen 6 family member E)
- MEF2C (myocyte enhancer factor 2C)
- MYL1 (myosin light chain 1)
- NAP1L3 (nucleosome assembly protein 1 like 3)
- NEB (nebulin)
- NFIL3 (nuclear factor, interleukin 3 regulated)
- NIBAN1 (niban apoptosis regulator 1)
- NID2 (nidogen 2)
- NLGN4X (neuroligin 4 X-linked)
- NUPR1 (nuclear protein 1, transcriptional regulator)
- OLFM4 (olfactomedin 4)
- PAPSS2 (3'-phosphoadenosine 5'-phosphosulfate synthase 2)
- PBLD (phenazine biosynthesis like protein domain containing)
- PIK3CA (phosphatidylinositol-4,5-bisphosphate 3-kinase catalytic subunit alpha)
- PNKP (polynucleotide kinase 3'-phosphatase)
- PNMA2 (PNMA family member 2)
- PTN (pleiotrophin)
- RHOB (ras homolog family member B)
- RIGI (RNA sensor RIG-I)
- RSAD2 (radical S-adenosyl methionine domain containing 2)
- SELENBP1 (selenium binding protein 1)
- TMOD1 (tropomodulin 1)
- TNNC2 (troponin C2, fast skeletal type)
- TSC22D1 (TSC22 domain family member 1)
- TSC22D3 (TSC22 domain family member 3)
- TTN (titin)
- ZFPM2 (zinc finger protein, FOG family member 2)

Decreased expression (86):
- CES1 (carboxylesterase 1)
- SLC39A6 (solute carrier family 39 member 6)
- CYB5A (cytochrome b5 type A)
- DENND2D (DENN domain containing 2D)
- TRIM14 (tripartite motif containing 14)
- CIAO3 (cytosolic iron-sulfur assembly component 3)
- CAV1 (caveolin 1)
- NTS (neurotensin)
- NFIB (nuclear factor I B)
- MPHOSPH8 (M-phase phosphoprotein 8)
- IPO7 (importin 7)
- EIF2S3 (eukaryotic translation initiation factor 2 subunit gamma)
- LBR (lamin B receptor)
- MSMB (microseminoprotein beta)
- CEBPA (CCAAT enhancer binding protein alpha)
- EFCAB14 (EF-hand calcium binding domain 14)
- CYTL1 (cytokine like 1)
- RBMS1 (RNA binding motif single stranded interacting protein 1)
- YWHAB (tyrosine 3-monooxygenase/tryptophan 5-monooxygenase activation protein beta)
- JADE2 (jade family PHD finger 2)
- HPRT1 (hypoxanthine phosphoribosyltransferase 1)
- SULT1C2 (sulfotransferase family 1C member 2)
- TUBB6 (tubulin beta 6 class V)
- FN1 (fibronectin 1)
- TCIM (transcriptional and immune response regulator)
- PLEKHB2 (pleckstrin homology domain containing B2)
- CCL2 (C-C motif chemokine ligand 2)
- CALU (calumenin)
- LTB (lymphotoxin beta)
- UBE3C (ubiquitin protein ligase E3C)
- ATP2B4 (ATPase plasma membrane Ca2+ transporting 4)
- LIMS1 (LIM zinc finger domain containing 1)
- AGPAT5 (1-acylglycerol-3-phosphate O-acyltransferase 5)
- CERS6 (ceramide synthase 6)
- CDC25A (cell division cycle 25A)
- ACOT9 (acyl-CoA thioesterase 9)
- SLC39A14 (solute carrier family 39 member 14)
- EIF1AX (eukaryotic translation initiation factor 1A X-linked)
- SLC9D1 (solute carrier family 9 member D1)
- MYC (MYC proto-oncogene, bHLH transcription factor)
- BAZ1A (bromodomain adjacent to zinc finger domain 1A)
- SCNN1A (sodium channel epithelial 1 subunit alpha)
- ACTN1 (actinin alpha 1)
- NT5DC2 (5'-nucleotidase domain containing 2)
- CNOT7 (CCR4-NOT transcription complex subunit 7)
- TM9SF2 (transmembrane 9 superfamily member 2)
- BTG2 (BTG anti-proliferation factor 2)
- HDAC2 (histone deacetylase 2)
- TARP (TCR gamma alternate reading frame protein)
- PLLP (plasmolipin)
- LAMC1 (laminin subunit gamma 1)
- DUSP4 (dual specificity phosphatase 4)
- CXCL1 (C-X-C motif chemokine ligand 1)
- SLC1A1 (solute carrier family 1 member 1)
- CTSC (cathepsin C)
- EGR3 (early growth response 3)
- SORD (sorbitol dehydrogenase)
- MEGF9 (multiple EGF like domains 9)
- C2CD2 (C2 calcium dependent domain containing 2)
- PPIF (peptidylprolyl isomerase F)
- B4GALT5 (beta-1,4-galactosyltransferase 5)
- CTSB (cathepsin B)
- HAT1 (histone acetyltransferase 1)
- TNFRSF10B (TNF receptor superfamily member 10b)
- PRKCB (protein kinase C beta)
- TGFBR2 (transforming growth factor beta receptor 2)
- MARCKS (myristoylated alanine rich protein kinase C substrate)
- AZGP1 (alpha-2-glycoprotein 1, zinc-binding)
- FASTKD5 (FASTK mitochondrial RNA regulator 5)
- RAB4A (RAB4A, member RAS oncogene family)
- CRYBG1 (crystallin beta-gamma domain containing 1)
- HAL (histidine ammonia-lyase)
- PLAUR (plasminogen activator, urokinase receptor)
- ABHD2 (abhydrolase domain containing 2, acylglycerol lipase)
- USP7 (ubiquitin specific peptidase 7)
- PRKCD (protein kinase C delta)
- IRS2 (insulin receptor substrate 2)
- CCNE2 (cyclin E2)
- SLPI (secretory leukocyte peptidase inhibitor)
- NQO1 (NAD(P)H quinone dehydrogenase 1)
- TNFAIP3 (TNF alpha induced protein 3)
- TCFL5 (transcription factor like 5)
- RPL31 (ribosomal protein L31)
- PUDP (pseudouridine 5'-phosphatase)
- TOX3 (TOX high mobility group box family member 3)
- UGCG (UDP-glucose ceramide glucosyltransferase)
